Vincristine-0.05 mg/kg in Saline-Rat-Bone marrow-3d
Rattus norvegicus, Enrichr library DrugMatrix

Set type: genes differentially expressed in rat or human cells and tissues after a compound
Resource: https://ntp.niehs.nih.gov/drugmatrix/

Up-regulated or higher (293):
Abtb2, Acaa2, Acp5, Acta2, Adgre5, Aif1, Akap4, Alox5ap, Anapc5, Ankrd13c, Anxa1, Ap1s2, Arl8b, Arrb2, Asic3, Atp1a3, Atp5po, Atp6v1a, Bzw2, C17h6orf62-ps1, C1qb, C1qbp, C1qc, C2, Calm2,
Capg, Cavin2, Cbln2, Ccl6, Ccng1, Ccr2, Cd14, Cd1d1, Cd44, Cd48, Cd53, Cd63, Cd74, Cdc42, Cdc50a, Ceacam1, Ceacam9, Cebpd, Chst12, Clec4a3, Clta, Cma1, Cnn2, Col10a1, Col1a1,
Col6a3, Cotl1, Cox7b, Coxfa4l3, Cpne3, Cr1l, Cstb, Ctla2a, Ctss, Cxcl12, Cycs, Cyp1a1, Dab2ip, Dapk1, Ddx27, Degs1, Dgat2, Diaph1, Dnase1l3, Dock8, Dstn, Dusp11, Dusp2, Ece1, Evi2a,
F5, Fam76a, Fermt3, Fgf9, Fgl2, Fhl1, Flna, Fth1, G3bp2, Gatad2b, Gbe1, Gdi2, Glmp, Glul, Gmfg, Gpha2, Gpnmb, Gpsm3, Gsta2, Gstp1, Gusb, Hif1a, Hmga2, Hmgb2, Hopx,
Ibsp, Id1, Id2, Ifngr1, Ifrd1, Il16, Ilk, Inpp5b, Iqgap3, Irak1, Itgb2, Itm2c, Itpa, Jchain, Katnbl1, Kcna2, Kdelr2, Lage3, Lamp1, Lamp2, Laptm5, Lcn2, Lcp1, Lcp2, Ldha,
Ldhal1, Lgals3, Lgalsl, Lilrb4, LOC100910973, LOC120101643, LOC366772, LOC498277, Lrg1, Lrpap1, Lsp1, Lypla2, Lyz2, Mbd3, Mdh2, Mgmt, Mrfap1, Mrpl17, Mrps5, Ndfip1, Ndufb11, Ndufb5, Ndufb8, Nedd4, Nedd8,
Nfe2l2, Nin, Ninj1, Nipsnap3a, Nkg7, Nme1, Nme2, Nomo1, Nptn, Nptxr, Npy, Oas1k, Ogfrl1, Olr1, Osbpl9, P2rx1, Pabir1, Papss1, Pcolce, Pdlim1, Pgam1, Pgap6, Pglyrp1, Pilrb2l2, Plbd1,
Plpp6, Pon2, Popdc2, Ppfibp1, Ppif, Ppp3ca, Prdx1, Prelid1, Prg2, Prpsap2, Prr13, Psma4, Psma6, Psmb2, Psmb9, Psme1, Psme2, Ptpn6, Ptprc, Ptpro, Pts, Pttg1ip, Rab27a, Ralb, Rap1b,
Rasa3, Rassf5, Rbpms2, Rheb, Rhoc, Rhog, Ripk3, Rita1, Rnasek, Rnaset2, Rnf130, Rpl10, Rpl10a, Rpl12, Rpl29, Rpl32, Rpl35a, Rpl39, Rpl6, Rps20, Rps5, Rps7-ps20, Rps8, Rrp7a, RT1-Da,
RT1-DMb, S100a4, S100b, Sap30bp, Scamp2, Scn4a, Sdcbp, Sdf4, Selenof, Selenop, Septin5, Septin9, Serpini2, Sert1, Setd1a, Sh3bgrl3, Shisa5, Skap2, Slc40a1, Slc4a4, Slc66a3, Slc7a12, Slk, Slpi, Smad5,
Smpdl3a, Snrpb, Snrpel1, Xdh, Sparc, Spcs3, Spp1, Srgn, Ssr2, Sstr2, Stap1, Stk10, Stt3b, Tacr1, Tagln2, Taldo1, Tarbp2, Tatdn2, Tgoln2, Tln2, Tmed10, Tmed2, Tmed7, Tmed9, Tmem86a,
Tnfsf12, Tpm4, Trex1, Trnt1, Txn1, Tyrobp, Ubl3, Ugcg, Uqcrh, Vim, Vps29, Vps51, Vwf, Wbp1l, Wdr1, Ybx1, Yipf5, Ywhag

Down-regulated or lower (307):
Oser1, S100a9, Uhrf2, Nploc4, Sod1, Maf1, Rps19, Clk3, Eif5, LOC120102456, Usp32, Uba2, Ddx54, Cd37, Cdc25b, Glcci1, Ppm1a, Gadd45a, Msrb1, Atp6v0b, Fam117a, Stmp1, Kat2b, Fn3k, Cmpk2,
Hipk1, Bnip3l, Optn, Cdca8, H1f0, Cnp, Nxt1, Cnot8, Pip5k1b, Ube2j2, Rbm10, Fen1, Stmn1, Lig4, Rnf19a, Gtpbp2, Khk, Ifrd2, Atg101, Arf5, Zfp638, Kifc1, Pip4k2a, Mkrn1, Bloc1s2,
Kmt5a, Abcb10, Myh9, Ca2, Cdr2, Prph, Pck2, Lbr, Hmgn1, Tmem14c, Larp4b, Ywhah, Fam89b, Minpp1, Fbxo7, Ebf1, Akt2, Cnot10, Mrps23, Mmp14, Calm3, Dek, Urod, Gda, Eif3g,
Prkag1, Glod5, Rnps1, Vps25, Syvn1, Zranb2, Kel, Dut, Cdk1, Axin1, Ypel3, Eef1e1, Eef1b2, Cdc45, Psmd13, Hmces, Mcm4, Gypc, Puf60, Ccni, Trir, Mvk, Ptpa, Urah, Pik3cd,
Alas2, Rps17, Cdca4, Snx5, Serf2, Phb2, Pbx3, Hdac1, Mier1, Hspa8, Dlgap5, Rpl23, Cdip1, Arl5c, Carhsp1, Prdx2, Xpo7, Pkib, Trak2, Stradb, Ap2m1, Dhrs1, Ncapd2, Hp1bp3, Mpst,
Tfrc, Slc16a1, Scoc, Psmb7, Med24, Rere, Blk, Prc1, Tpt1, Psmd5, Wdr45, Nup210, Mpp1, Haus4, Fam174a, Ptp4a3, Spc24, Ccna2, Pnp, Incenp, Top1, Mgat3, Rexo2, Rfc3, Snw1,
Rsad2, Atosb, Fech, Ppp1cb, RGD1561181, Fancd2, Furin, Ucp2, Cnppd1, Hk1, Gclm, Ip6k1, Arhgef18, Igfbp5, Hspa5, Dhrs11, Racgap1, Atp2b1, Memo1, Hdgfl2, H2ax, Fam120a, Bap1, Tuba1b, Bola3,
Bpgm, Wdr26, Reln, Wbp2, Guk1, Cpeb4, Numa1, Sae1, Nedd4l, Lig1, Ppp1r9b, Atad2, Bcas2, Exosc7, Als2cl, Phospho1, Lsm14a, Mybl2, RGD1564906, Txnip, Kcnn4, Emb, H2az2, Tmpo, Tmem256,
Chtopl1, Plac8, Lsm5, Ctbp1, Snx3, Sf3b2, Gpbp1, Tardbp, Mrpl53, Cdkn2c, Fbl, Ybx3, Nop53, Prkar2a, B3GNT1, Polr2f, Rack1, Rec114, Arl4a, Fem1b, Smox, Pfdn1, Creg1, Anp32e, Actl6a,
Slc4a1, Rps11, Med25, Hbs1l, Abcb6, Cirsr, Serbp1, Mki67, Cd36, Usp7, Rps10, Rmnd5a, Gata1, Dennd5a, Hectd1, Sltm, Rnf10, Trim28, Copz1, Msl2, Rrm1, Fcmr, Ddx39a, Raly, Mgst1,
Dohh, Asns, Btf3, Isca1, LOC685548, Gpcpd1, Sfpq, Hmbs, Ube2b, Hemgn, Btg2, Alad, Slc3a2, Slc30a9, Tln1, Gclc, Smim14, Arhgdib, Tprg1l, Zfand6, Lsm8, Ncaph2, Ubqln4, Mrpl28, Tubb5,
Nlgn2, Tor1aip1, Ppp1cc, Smco4, Hnrnpm, Psmc4, Tsc22d4, Tcf19, Cdh1, Cops4, Supt16h, Psme4, Nsun2, Phf2, Selenbp1, Brpf1, Ndel1, Prkd2, Rps6, Fmnl3, Alox15, Cox7a2l, Ypel4, Abtb1, Tubb4b,
Use1, Cxxc5, Gpsm2, Dazap1, Dnajc9, Tmcc2, Srsf5
